doxorubicin homo sapiens gpl10558 gse42531 chdir
Homo sapiens, Enrichr library Drug Perturbations from GEO 2014

Study: GSE42531
Set type: genes differentially expressed after treatment with a drug or compound
Resource: http://www.ncbi.nlm.nih.gov/geo/

Up-regulated or higher (1301):
AARS1 AASDHPPT ABCE1 ABHD10 ABITRAM ACAT2 ACBD6 ACKR3 ACSL3 ADARB1 ADGRG1 ADGRL2 ADNP ADSS2 AEBP2 AGAP1 AGFG1 AGGF1 AGK AGPAT5 AHCTF1 AK2 ALDH1A3 ALDH1B1 ALDH3A2
ALKBH2 ALKBH8 ALX1 AMD1 AMER2 ANKRD11 ANKRD28 ANKRD39 ANKRD54 ANKRD6 ANKS1B ANP32B ANTKMT AP5S1 APIP ARAF ARAP1 ARAP3 ARFGEF1 ARHGAP19 ARHGAP33 ARHGEF10 ARHGEF16 ARID2 ARL14EP
ARL2BP ARL4A ARL5A ARMC8 ARPP19 ART3 ASB13 ASB9 ASPSCR1 ASTE1 ATAD1 ATAD3A ATAD3B ATF4 ATG10 ATG4B ATIC ATP10B ATP2A2 ATP2B4 ATP6V0A4 ATPAF1 ATXN7L3B AURKB B3GALT6
B3GNT1 B4GALT5 BABAM2 BCAR3 BCKDK BCL2L2 BCL7B BCYRN1 BEST1 BFAR BIN3 BLM BLMH BNC2 BNIP2 BOD1 BOP1 BRAT1 BRD3OS BRD7 BRD9 BRF2 BRINP1 BRIX1 BRSK1
BRWD1 BTBD2 BTBD3 BTBD6 BTF3L4 BTN3A2 BUB1B BUB3 C15orf61 C17orf58 C18ORF21 C19orf48P C1orf174 C1orf185 C1orf198 C1orf21 C5orf24 C6orf136 C8orf82 CACYBP CALM2 CAPN3 CAPRIN1 CARD10 CARM1
CARMIL1 CBS CBX1 CBX2 CCDC106 CCDC127 CCDC71 CCDC85B CCDC88C CCDC91 CCNA2 CCNB1 CCNB2 CCND1 CCNF CCT2 CD24 CDC14B CDC16 CDC20 CDC7 CDCA3 CDCA4 CDCA7 CDCA7L
CDKN3 CDS1 CDYL CELF2 CENPA CENPB CENPE CENPF CENPK CENPS CEP131 CEP192 CEP20 CEP55 CEP72 CEP78 CERK CERS6 CETN3 CFAP97 CFD CHAF1B CHAMP1 CHCHD4 CHD1
CHDH CHEK1 CHEK2 CHKA CHLSN CHMP6 CHN2 CHORDC1 CHST10 CHST12 CHST3 CIAO3 CISD1 CISD2 CLASP1 CLDN11 CLINT1 CLIP4 CMSS1 CNBP CNIH1 CNOT7 CNST CNTNAP2 COA3
COA5 COA7 COG2 COIL COMMD2 COMMD3 COMMD8 COP1 COPS7B COQ3 COQ5 COQ7 CPOX CPSF4 CPSF6 CREB3L2 CREM CRLF3 CRYBG1 CRYZL1 CSF2RA CSGALNACT1 CSPG4 CSTF2 CTBP1
CTDSPL CTPS1 CUTC CXXC5 CYB561D1 DACT2 DBN1 DBNDD1 DCAF16 DCAF17 DCAF4 DCAKD DCP2 DCPS DCUN1D1 DDX1 DDX10 DDX17 DDX3X DDX42 DDX55 DDX59 DEK DEMA1 DENND6A
DENR DEPDC1 DEPDC1B DET1 DFFB DHCR7 DHFR2 DHODH DHX15 DHX35 DIAPH2 DIP2B DIP2C DIPK1B DIS3L DIXDC1 DKC1 DLEU1 DLGAP5 DLL3 DNAJA1 DNAJB1 DNAJB12 DNAJC14 DNAJC15
DOCK7 DPH5 DPY30 DRG1 DSCC1 DTWD1 DTWD2 DTYMK DUS1L DUS2 E4F1 ECT2 EDNRB EFNB3 EID1 EIF1 EIF3A EIF3J EIF3M EIF4A2 EIF4B EIF4E ELOC ELP6 ENAH
ENC1 ENDOD1 ENTPD8 ENTREP3 EPHA3 EPHX4 EPS15 ERBB3 ERC1 ERCC6L ESS2 ESYT2 ETV4 EXOC2 EXOSC10 EXOSC2 EXOSC3 EXOSC4 EXOSC7 EXOSC8 EXOSC9 EXTL1 EYA1 EYA3 FAAP100
FAF1 FAM124B FAM133B FAM133CP FAM168A FAM20B FAM216B FAM217B FAM241B FAM3C FAM50A FANCB FANCE FAR1 FAT1 FBXL5 FBXW2 FDFT1 FGF9 FGFRL1 FHL2 FMNL2 FN3KRP FNBP4 FOXF1
FRMD7 FST FYCO1 FZD3 GABBR2 GABPB1 GAK GARS1 GATA4 GATA5 GBP2 GDE1 GEMIN2 GEMIN4 GIPC1 GLMN GLOD4 GLRX2 GMEB1 GMEB2 GMFB GMNN GMPS GNA12 GNB1L
GNG2 GNG7 GNL3 GOLPH3 GPAM GPAT3 GPER1 GPM6B GPR180 GPR65 GPRC5B GPSM2 GPT2 GPX8 GRAMD4 GRK5 GRPEL2 GSDMD GSPT2 GTF2F2 GTF2H3 GTF2I GTF2IP1 GTF2IRD1 GTF2IRD2
GTF3C2 GTF3C3 GTPBP3 GUF1 GYG1 GYG2 H1-0 H2AX H4C3 HAGHL HARS2 HBQ1 HDAC4 HDDC2 HEATR3 HEMK2 HERPUD1 HEY2 HIF1A HILPDA HJURP HLCS HLTF HMBS HMGB1
HMGN4 HNRNPA0 HNRNPD HNRNPDL HNRNPH3 HNRNPR HPCAL1 HSD17B11 HSPA5 HSPA8 HYLS1 IBTK ICMT ICOS ID3 ID4 IFRD2 IFT88 IFTAP IGF2BP2 IGFBP5 IGSF11 IMPDH1 INF2 INIP
INKA1 INO80 INPP4B INPP5A INTS15 INTS2 IPO8 IQCC IRAK1BP1 IRAK2 IRS2 ISCA1 ISOC2 ITGA2 ITSN1 JADE1 JAG2 JMJD1C KANK1 KAT14 KAT5 KATNAL1 KBTBD6 KCMF1 KCNMB4
KCNS3 KCTD20 KDELR3 KEAP1 KIAA1549 KIF11 KIF14 KIF15 KIF1B KIF20A KIF20B KIF23 KIF5B KIF7 KIFBP KLF2 KLHL12 KLHL9 KNOP1 KPNB1 KRT18 LAMTOR1 LARGE1 LCN10 LDLR
LEO1 LEPROTL1 LETM1 LHX2 LIMK2 LINGO1 LMCD1 LMNB1 LMNB2 LOC100129034 LOC100134361 LOC388796 LOC440040 LOC493754 LOC643387 LOC728643 LOC728715 LOC93622 LPAR1 LPAR3 LPP LRFN3 LRP5 LRP8 LRRC1
LRRC20 LRRC58 LRRCC1 LRRN1 LSM10 LSM12 LSM14A LSM2 LTAP1 LTBR LTV1 LYAR LYNX1 LYPLAL1 LYRM2 LYSET LZIC LZTS1 MACIR MAD1L1 MAD2L1 MAG MAGEF1 MAK16 MALSU1
MALT1 MANBAL MANEA MAP3K4 MAPK1 MAPK1IP1L MAPK6 MAPK8IP1 MAPKAPK3 MARK3 MAT2A MBD6 MBNL1 MBP MBTPS1 MBTPS2 MCF2L MCM10 MCM2 MCOLN2 MCRIP2 MCRS1 MDC1 MDGA2 MEAF6
MED22 MED30 MED4 MED7 MED8 MED9 MERTK METTL5 MEX3D MFAP1 MGAT3 MIR658 MIS18A MIS18BP1 MKKS MKRN2 MLLT10 MLST8 MLX MMADHC MMP16 MND1 MNS1 MOB4 MOCS1
MOCS2 MORF4L1 MORF4L2 MPHOSPH6 MPHOSPH9 MPRIP MRFAP1 MRFAP1L1 MRGBP MRPL12 MRPL15 MRPL16 MRPL17 MRPL20 MRPL24 MRPL27 MRPL28 MRPL3 MRPL35 MRPL42 MRPL43 MRPL57 MRPL58 MRPS18B MRPS26
MRPS28 MRPS34 MRRF MSI2 MSMO1 MSTO1 MTA1 MTA3 MTAP MTARC1 MTERF3 MTFP1 MTFR2 MTHFD1L MTIF3 MTLN MTMR6 MTPAP MTX2 MUM1 MVB12B MYG1 MYO19 MYPOP MZT1
N4BP2L2 NAA15 NAA16 NAA25 NACAD NACC2 NAE1 NAP1L5 NAPRT NARS2 NAV2 NBEA NBN NCK1 NCK2 NCKIPSD NCOA5 NCOR2 NCS1 NDC1 NDC80 NDRG3 NDUFA8 NDUFAF5 NDUFAF6
NDUFS4 NDUFV2 NDUFV3 NEDD4L NEDD9 NEIL2 NEK3 NEK6 NET1 NFIA NFIC NFYC NICN1 NIPA1 NIPSNAP2 NLE1 NLGN1 NLRP5 NME3 NOB1 NOC4L NOL12 NOP14 NOS3 NOVA1
NPRL3 NQO2 NR2C1 NRDE2 NREP NSD3 NSMCE4A NSRP1 NT5C NTAQ1 NTHL1 NUDCD3 NUDT21 NUDT9 NUF2 NUFIP1 NUP35 NUP37 NUP58 OBI1 OCA2 OCRL ODAD2 OLIG1 OLIG2
OMA1 OPHN1 OPN3 ORC2 ORC3 ORC5 OSBPL3 OSBPL7 OTOGL OTUD6B PABIR1 PACSIN3 PAFAH1B1 PAFAH2 PAG1 PAK1IP1 PAK2 PAK4 PAQR4 PARN PARP2 PATL1 PAX9 PBK PBX2
PCBP1 PCBP4 PCDH18 PCDH20 PCDH7 PCGF6 PCID2 PCMT1 PCNA PCYT2 PDCD2L PDE3B PDGFC PDIK1L PDS5B PDXK PEDS1 PEDS1-UBE2V1 PEMT PEX14 PEX2 PFAS PFKFB3 PGAP2 PGBD1
PHLDA1 PICALM PIGB PIGC PIGH PIGO PIGQ PIGU PIK3CB PIP4K2A PIP4P2 PLCXD1 PLD6 PLK1 PLP1 PLPP2 PLS1 PMP2 PMP22 PMPCB PNN POGK POLE2 POLR2C POLR3B
POLR3G POLR3H POLR3K POM121 POM121C POPDC3 PPARG PPFIA1 PPIL1 PPM1A PPM1F PPP1CC PPP2CA PPP2R3B PPP6R3 PPRC1 PRIM1 PRKAA1 PRKAG1 PRKAG2 PRKAR2A PRKCA PRKCZ PRKD1 PRMT2
PRMT6 PROSER2 PRP4K PRPF19 PRPF38A PRRC1 PRRT3 PSAT1 PSMD14 PSME3 PSMG1 PSMG3 PSPC1 PSPH PSRC1 PTAR1 PTBP2 PTCD1 PTGES2 PTGES3 PTK2 PTP4A1 PTPN12 PTPN13 PTPN4
PTPRN2 PTS PUM2 PUM3 PUS3 PUS7 PUSL1 PWP1 PWWP2B PXMP4 PYGB PYROXD1 R3HCC1 R3HDM4 RAB11A RAB11FIP3 RAB17 RAB28 RAB2A RAB38 RAB3IL1 RAB40C RAB8A RABGGTB RAC3
RACGAP1 RAD21 RAD23A RAD23B RAD51D RAD54L2 RAI1 RAN RANGAP1 RAP1GAP2 RAP1GDS1 RAPGEF2 RASA3 RBBP4 RBL1 RBM12 RBM14 RBM18 RBM23 RBM25 RBM39 RBM4B RBMX2 RBSN RCC1
RCL1 RCOR2 RDH13 REEP5 REV1 RFC3 RFC4 RFX7 RFXAP RGMA RGS12 RGS19 RHOJ RHOT1 RHOU RHPN2 RIOK1 RLBP1 RLIG1 RMND1 RNA28S5 RNASEH1 RNF125 RNF138 RNF144A
RNF145 RNF216 RNF216P1 RNF220 RNF7 RNFT1 RNFT2 ROCK2 ROR2 RP9 RPF2 RPH3AL RPL13 RPL17 RPRD1A RPS6KA4 RPS7 RPUSD1 RRP1 RRP1B RRP7A RRS1 RSAD1 RSRC1 RTCA
RXRA RXRG RYK SAAL1 SAC3D1 SACK1H SACM1L SACS SAE1 SAMM50 SAPCD2 SARS2 SASH1 SAT2 SCAND1 SCARA3 SCARA5 SCRIB SDHAF2 SDHAF3 SDHAP1 SEC22C SEH1L SELENOS SEMA6A
SEPHS1 SERBP1 SET SF3A2 SFPQ SFXN4 SGK3 SH3BP1 SH3PXD2B SH3RF2 SH3RF3 SHMT1 SIVA1 SKA3 SKP2 SLAIN1 SLBP SLC11A2 SLC19A1 SLC1A4 SLC22A23 SLC24A1 SLC25A10 SLC25A11 SLC25A12
SLC25A13 SLC25A22 SLC25A24 SLC35A3 SLC35B2 SLC35B4 SLC35D2 SLC35E3 SLC38A1 SLC39A3 SLC46A1 SLC4A7 SLC6A12 SLC9A3-OT1 SLCO4A1 SLF2 SLTM SLX4 SMAGP SMARCAD1 SMARCB1 SMARCD1 SMC4 SMIM11 SMIM26
SMIM7 SMNDC1 SNAI2 SNAP47 SNHG15 SNHG7 SNN SNORA24 SNORA57 SNORA6 SNORA61 SNORA63 SNORD104 SNORD68 SNORD83B SNORD96A SNRNP35 SNRNP40 SNRNP48 SNRPA SNRPD1 SNX10 SNX21 SNX24 SON
SORBS1 SOX10 SOX18 SOX6 SPAST SPATA2L SPATC1L SPC25 SPHK2 SPIN4 SPIRE2 SPOCK1 SPOP SPRY1 SPTBN1 SPTSSA SQLE SRA1 SRI SRP19 SRP72 SRPK2 SRRD SRSF1 SRSF10
SRSF2 SRSF3 SRSF4 SRSF6 SRSF7 SSB SSH2 SSNA1 SSR1 SSU72 SSX2IP ST3GAL2 STAG1 STAMBPL1 STARD7 STEAP1 STIM2 STK32B STK39 STRADA STX2 STX7 STX8 SUPT3H SUV39H1
SVIL SYDE1 SYNCRIP SYNDIG1 SYNM SYPL1 TAB1 TACC1 TADA1 TAF1D TAF6L TAMM41 TARS2 TBC1D14 TBC1D16 TBC1D19 TBC1D2B TBC1D7 TBL2 TBX18 TCEA1 TCEAL8 TCEAL9 TCERG1 TCF25
TCF3 TCHP TDG TEDC2 TEFM TENM3 TENT5B TFAP2A TFAP4 TFDP1 TGFB1I1 TGFBR3 TGIF1 THAP11 THAP12 THEM6 THYN1 TIGD5 TIPE1 TIPIN TLK1 TM2D3 TMBIM4 TMEM126A TMEM135
TMEM138 TMEM139 TMEM177 TMEM209 TMEM223 TMEM250 TMEM254 TMEM64 TMEM70 TMEM87A TMOD2 TMUB1 TNFRSF19 TNS3 TOMM20 TOP1MT TOX TRA2B TRABD TRAF3IP2 TRAF4 TRAK1 TRAM2 TRAPPC3 TRIAP1
TRIM2 TRIM48 TRIM49C TRIM49D1 TRIM49D2 TRIM51 TRIM6 TRIOBP TRIP13 TRMO TRMT13 TRMT61B TSEN15 TSEN2 TSLIG3A TSPAN9 TTC4 TTC5 TTC8 TTL TTLL12 TTLL4 TUBB TUBE1 TVP23B
U2AF1 UAP1L1 UBAC1 UBASH3B UBE2C UBE2D2 UBE2D4 UBE2J1 UBE2K UBE2S UBE2T UBL3 UBL4A UBQLN2 UBTD2 UBXN2A UGCG UNG UQCR11 URB2 URI1 USP1 USP42 USP48 UTP18
UTP20 UVSSA VAV2 VDAC3 VEGFB VEZF1 VHL VPS36 VPS37C VPS72 WASHC5 WDHD1 WDR18 WDR5 WDR72 WFS1 WRAP73 WWP2 XPO1 XPO7 XPOT XYLT1 XYLT2 YAE1 YDJC
YEATS4 YTHDF1 YTHDF2 YWHAH ZBED8 ZBTB42 ZBTB45 ZC3H14 ZCCHC9 ZDHHC18 ZDHHC6 ZFAND5 ZFP69B ZFP82 ZFPM1 ZFYVE16 ZMYM1 ZMYM3 ZMYM4 ZMYND11 ZMYND8 ZNF112 ZNF146 ZNF207 ZNF22
ZNF260 ZNF280D ZNF286B ZNF358 ZNF428 ZNF444 ZNF45 ZNF511 ZNF512B ZNF536 ZNF586 ZNF593 ZNF648 ZNF671 ZNF696 ZNF706 ZNF74 ZNF777 ZNF784 ZNF788P ZNF839 ZSCAN32 ZSWIM1 ZSWIM7 ZYG11B
ZZZ3

Down-regulated or lower (1265):
CDKN2B, ABHD14A, WDR91, UBR3, SDSL, SSUH2, DHRS4, NCOA7, QTRT1, GINS3, ATG2A, STAMBP, TNFSF13B, CCNG2, TUFT1, RND1, STARD10, APLP2, RNY5, GSDME, CTSC, NDUFC1, SIX4, LOC286254, CDC42EP4,
PCSK7, ZSWIM3, NMRK1, DECR1, CSAG3, H2AC19, CSAD, KLF9, SPATA31A7, ATP6V1F, RECQL, ZKSCAN5, DHRS1, CCS, STX11, NFKBID, RIGI, CRY1, C6orf52, FAM32A, DMRT2, H2AC6, ZYX, FRMPD3, SIK3,
COX5B, AGO3, IRF1, NOL6, TNFAIP6, CEBPD, HSD17B6, FBXO32, VWCE, STAT2, KDM5B, INAVA, TOB2, TCEAL7, KRABD3, SLC15A3, SLC2A6, FTH1P3, SLC41A2, PTRH1, B9D2, PSME2, ASAP3, DPH2, ZNF626,
ARID4B, RND3, FASTK, SAMD9, ADAD2, NPTX1, TRIM21, IL4R, TANK, NINJ1, ARFGAP2, ZMAT2, TAX1BP3, FBXL6, ASMTL, JAK1, HBA2, CFAP69, RBCK1, CD2BP2, DDX24, TWSG1, STAT3, L3MBTL3, MAP3K7,
GUK1, ZNF622, NUDT18, PLAAT4, SPRTN, ARHGAP1, PKM, GPR37L1, AP3S1, BMP6, EPB41L4A-DT, SDCBP2, TAP1, TENT5C, LOC100129550, NCOA4, SRGN, COBLL1, ARMC5, IDNK, GBP1, KDSR, DDT, ZSCAN2, MAMLD1,
CHCHD7, NARF, RELL2, HLA-C, JUP, IFIT2, COQ10B, PRDM2, CTDSP2, IL12A, ARPC5L, ATP5MC2, CDCP1, SEC23B, TMEM91, SCNM1, GFI1, PRCP, DEXI, KHDRBS3, KCTD5, SYCE1L, RIOK3, SAT1, TAF10,
EGR1, BECN1, CIRSR, ARSB, ASB3, TMEM38B, DNAL1, KDM2A, BSDC1, SWAP70, CA11, SERF2, IKBKE, GALT, STAT5A, MTRF1L, ZCCHC24, NEK8, MRPS11, CLEC16A, DCAF5, POLG, BTG1, ACSS2, HAS3,
C12orf60, IFI27L1, NEMP1, ATP6V1D, MRPL33, APBA3, NFE2L1, ZNF205-AS1, ID2, ANO9, CKB, TMEM120A, ALG11, MASTL, PNPLA8, RWDD2A, MYL6, FBH1, UCN, CEBPB, STX4, LPIN2, SERPINI1, TAP2, CD83,
CFAP119, ZNF165, GGA2, CLP1, FASTKD5, LY6G5C, PXYLP1, NXF1, SLC43A2, LOC81691, NAT1, CACNA1I, KLHL24, ZNF189, DBI, CSTF3, WDR19, FBRS, TNFSF9, RASL11A, TLE4, LGMN, ADAM19, TWIST1, AAMDC,
OSGIN2, FURIN, ZFYVE26, ODAD3, EMILIN2, RNF181, REC8, DUSP16, CELSR3, ZNHIT1, LOC100507670, RNF5, GFM2, CRBN, RTP4, GOLGA8B, SDC4, CACNA1G, KRTAP19-5, VPS13A-AS1, IRF3, HIP1R, PPP3CA-DT, ANTXR2, HNRNPK,
EIF4E3, ARIH2OS, NDUFA10, AMPH, CHGA, METTL25B, UGP2, BBX, IL6ST, KYNU, NFKB1, PHETA1, UXT, TRNP1, MRPS21, PPP1R18, HLA-DMA, IFITM2, CYBRD1, ANKRD13A, DAGLB, SLC5A6, USP17L27, SAP18, HOXB4,
DUSP5, BIRC3, ZNRD2, NDUFA13, VAMP1, H2BC12, UNC13B, ESCO2, CTRL, C1orf122, PRRX2, SLC9A5, TMEM59, SURF1, CDC25C, GTF3C5, SLC16A6, ITPA, CYTH2, MX2, CD40, DRAP1, ZNF816, BCAS4, TINF2,
SMUG1, ISG20, TST, RSRP1, FAM86DP, TMX4, FBXL18, PHF24, CYTH4, SYVN1, SOX9, NAMPT, OAS1, STXBP2, PRPS2, NECTIN2, TRIM5, OVOL2, IGFBP2, EPOR, NOD2, CSRP2, TRMT1, LSR, GRN,
PIGT, CASZ1, SPMIP6, RAB27A, ITPKA, GCH1, MOSPD3, ABCC5, HAND1, DDIAS, ZNF433, EPAS1, H4C14, PINLYP, LTB4R, FTL, PHLDB2, GTF2IRD2, MACROH2A1, UPP1, IFT43, ZFP36, STOML1, ACD, HLA-F,
OPTN, MX1, ANKHD1-EIF4EBP3, XAF1, RPS6KB2, SLU7, VLDLR, GARIN5A, FBXL12, DAB2, SLC41A1, MSX1, STARD5, CEMIP2, CSAG2, DDX60, S100PBP, PARP14, HECTD3, KLF10, CRABP2, LOC100293704, ATP5MC1, CA2, IRF7,
FEZ1, CAB39, HDIP1, HADHB, LRRC8A, SV2B, CLBA1, CNRIP1, ERCC5, NMNAT1, MAGED1, SGF29, NIBAN1, VRK3, SMAP2, PARP12, HEXD, LBH, ADA, ZSWIM6, UBL5, BUD23, PSMB10, MAN2B1, LPXN,
CDK19, HAPLN3, LYPLA2, SLC41A3, UBTD1, MGAT4A, STAT1, EEF1AKMT3, CNPY4, TMEM131L, POC5, LFNG, RSAD2, TUBB3, AP1B1, RPP25L, EMC3, TRIM4, LOC729970, MPC2, HLA-E, WDR86, TRIM56, PTGER4, SLC25A23,
KLHL29, MCOLN3, LPCAT3, ZNF394, WFDC2, TRIM26, C2orf42, ABHD15, PGM3, ZNF730, MEF2A, ATRIP, SCARNA13, SLC16A9, SRD5A1, ADAMTS9, SUPT4H1, FOXO1, EFNA1, SP8, ATF3, CYFIP1, TSPYL1, GLRX, RPRML,
BET1, SLC9A1, TTC17, RPL9, IGSF3, JUNB, HLA-G, ZSWIM4, FKBP1A, PINK1, OGFOD1, CEL, TRAPPC6B, FAM86FP, NFKBIZ, UBFD1, MDK, CGA, RSPH3, TMEM127, UROD, AKIP1, TAF12, STARD3, HCG4,
ITGA3, CORO7, H3C11, ICAM1, LOC730256, ARHGEF19, SP100, MYOM2, MXD4, MYB, IFI27, PLEKHA4, SYNJ1, TRIM25, NDUFB1, DUSP1, ABHD11, KCNJ4, TCTN1, MARCKS, TMEM60, RNF5P1, TAX1BP1, ZSWIM8, BAG3,
ICAM3, UQCC1, ACADVL, CCL5, RNF31, AK3, PLPP1, CFB, ZNF425, FBXL15, CEBPA, HLA-B, FBXO2, RASD1, USP38, MAP4K1, P4HA1, FLJ42627, CCN2, NDUFAF7, OTUB1, ACTA2, TRIM39, IGFBP7, HEXIM1,
TP53, FSCN1, PDK4, PCOTH, CD63, TUBB2A, TBCC, SERPINE2, EIF2B2, CCN3, SERPINA3, VASN, LEMD3, TERF2, PTGR1, UBE2I, AIDA, LOC100128893, MAN2B2, CPT2, POLR2A, ATP5MK, GADD45B, IFIH1, PIH1D2,
USP17L6P, MON1B, GALE, FOXA1, TAPT1, CEP164, RCOR3, USP17L29, EPB41L5, MRPS12, C8orf33, USP18, HCST, CRB3, TRIM8, RABL2B, COL4A1, IFI6, NPC2, PIP4K2C, ZNF419, MYL5, PIM2, RFTN1, GABARAPL1,
JUN, FABP5P3, LTB, MFGE8, WFDC3, PEX16, TRAPPC14, CCDC93, TPST1, PPP1R7, SELENOK, POGLUT1, SHFL, SPSB1, SOD2, NMB, ZMYND15, SLC4A11, KIAA0040, AGRN, SUPV3L1, ATP6V0B, THBS3, LAMTOR3, RGCC,
BHLHE22, TOR1B, HERC6, ANXA2R, LINC00623, LPAR2, YBX2, IL18BP, CEP104, TMSB4X, ARF3, HOXD11, RNF167, SEPTIN8, TCIM, HBP1, LRP10, RSPRY1, C1orf162, TOP3A, CEMIP, PTHLH, STOM, NADK2, NDUFA11,
NRGN, TMEM150A, NAF1, OR7E156P, MAFF, DRAM1, EPHA4, ATP6V0C, SELE, ACOT2, RRAGC, ISG15, MEIG1, ITM2B, UBA7, ZNF250, COG1, TRANK1, FOXO4, GINS4, MRPS33, ASIC3, DHRS4-AS1, FBXW9, ITGA5,
SLFN5, GPBP1, IFIT5, SLC35D3, HLA-H, NHLRC2, PNP, NFKBIA, IL17D, EPHX1, NDRG1, ATF5, TPST2, AGBL5, CTSB, CLDN14, LMBRD2, DMWD, CCNO, ATP6V0D1, TRIOBP, FAM53C, NKX3-2, EOMES, MYLIP,
IFIT1, CYLD, TAPBPL, CSRNP2, FAM241A, IL17RB, NADSYN1, BSG, NEXN, ATP5IF1, OVGP1, SNORD13, SIX5, GADD45A, SYNE4, BAIAP2, CDKL3, TNFAIP3, ALDH2, C21orf91, NDST2, TK1, NEUROG2, UBD, IL32,
ATP6V0A1, GAL3ST4, IFI35, SQSTM1, TNFAIP8, SDCBP, WBP1, MMP12, GLS, ISY1, KIAA1191, EPHA2, GTF2B, CHMP1B, ITM2C, GFPT2, CCDC140, RHCG, TSPYL2, SPX, TGIF2, KBTBD4, RNASEK, BAZ1A, RDH10,
M6PR, IL15, C1QTNF9B, SERPINB8, CGGBP1, ACAD8, TICAM2, BTG2, DGKH, ARF5, CTSL, SPATA31A6, HERC5, RCAN1, HES1, LRRC41, NMD3, EXO5, TMEM164, ZNFX1, CLIP2, TRAF1, POLR1C, ZNF646, TIMP2,
ZFAND2A, SP4, RPS29, TPM2, RNF121, ANKRD16, INPP1, H3C7, FAM219A, MED29, CD27-AS1, SEZ6L2, RAB5B, PHKA1, TSC22D4, VDR, TRMT1L, GCA, MIR9-1HG, TAPBP, HSPE1, HOXC6, SLC16A10, TENT5A, GFRA1,
FAHD2A, GTF2F1, CGN, SIRT4, MIB2, USP36, CCNE1, P3H1, NAPA, DOCK9-DT, GTF2IRD2P1, DHX58, PPDPF, GLI1, SERTAD3, XAB2, CTSF, MTMR14, MPL, TSC1, FAM86HP, OAS2, RBKS, KATNB1, BCKDHA,
STX5, EMP3, DNAJB4, ZNF821, EVI5L, CITED2, VPS18, RP2, IFIT3, TMEM140, BATF3, RB1CC1, LAD1, NDUFA7, ZNF324, RAE1, KCTD13, PPP1R15A, RAD9A, LACTB, CD9, PSMB8, TNIP1, GLIPR2, MAPK7,
LANCL2, DNAAF19, GPX4, ZHX1, TESK1, BTN2A1, PALS2, IER3, CRISPLD2, SNRNP200, RPL13, APOOL, ZNF446, SRP54, EFHD1, FOXD1, CLTRN, LOC642441, PCED1A, ZBP1, ENDOG, GRM2, ATOSA, SNORA12, MAP1LC3B,
HLA-A, SLC22A1, HCN3, TSSK3, RAPH1, TMEM79, PARP9, CDKN2C, TAGLN2, GRINA, UTP3, RDH5, NUB1, MLF1, PHF21A, PGAP3, DPCD, PAPSS2, DUSP10, PPP1R13B, CFLAR, KIFAP3, N4BP2L2, TTC9C, ALCAM,
KIFC2, DNAAF1, ABHD3, NOAZFP, MPRIP, BLCAP, RNF19A, KIF13B, ATP7B, ZNF408, OS9, WDR45, ALPK2, BIRC2, KATNIP, IFI30, IFITM3, TRAPPC6A, B2M, CIDECP1, C1orf54, KLHL7, MMD, RNF122, MTNAP1,
SLC49A4, TNFAIP1, WDR83, RRAD, OTP, KCNG1, RBM4, PBLD, SPHK1, HELZ2, DNAJC4, LTBP4, ECE2, GALR2, B4GALT1, CENPT, RET, DDIT3, FBXO6, IDH2, TLK2, EIF4ENIF1, STK26, HCP5, PLA2G4C,
H2AC18, ZFAS1, IFNAR1, HAUS8, TNF, BMP2, SLC25A28, CFAP157, MED24, DAAM1, INCA1, YPEL5, IFNGR2, DLL1, IFI44L, COMMD5, GNL1, RWDD2B, C14orf93, NKX3-1, COTL1, KLHL36, PCK2, GSTT2, RRP8,
ATP6V1A, OLFML2A, MLLT6, MSL3, TPT1-AS1, THAP10, MICB, TCEAL4, RBM48, MICAL1, CLK3, CBY1, SBF1, TMEM158, MAD2L1BP, NLRP1, RHBDL3, USP11, HROB, UBR4, PPP2R3C, POPDC1, LGALS8, OAS3, RASGRP3,
TDRD7, ENO3, SLC8B1, RN7SK, TRAFD1, SMIM14, VCAM1, ARHGEF37, LOC645166, MFSD1, ARSD, SERTAD4-AS1, TMUB2, MOB3C, CTSV, ANXA2P1, PSMB9, RAB24, SP110, SBK1, OASL, STK35, IFT20, YME1L1, TSLIG2,
NBL1, NEU1, DSP, TPGS2, ANKRD37, BCL2L12, IRF9, RFC3, P4HA2, FAM111A, ELF4, GPR137, LAMP3, SLC30A3, ERO1B, LARP6, HIVEP1, MPDU1, PCMTD1, MAPKAPK2, CIDEC, TMEM97, GBA1, IRX5, MSN,
EOLA1, FUCA1, ESYT1, ATP6V1E1, FKBP14, BEX2, UBALD1, IFITM1, FAM110A, CXCL8, CKAP4, TLN1, CST3, TBC1D2, DDB1, MRPL30, MAP3K8, CACTIN, PRADC1, CXCL1, UQCRC2, GLDC, TTPAL, RCBTB2, ZNF467,
APRT, BCCIP, AP5Z1, RPAIN, EAF1, CDIPT, HADHA, IFI44, SPAG1, WNT3, NFKB2, AP5M1, AP3B2, SMPD1, ASS1, RAB3IP, SAMD4A, BAMBI, HSCB, PIGN, ZNF775, IER5, TLCD1, GNG4, VCL,
LOC338758, LOC730101, ATXN1L, FSTL3, PPIG, ANKRA2, ZNF350, ILK, MMP25, ULBP2, IL12RB2, PSMC3IP, GLA, GCNT2, EEF2KMT, DEDD2, DHX37, SLC35A2, CD276, HBEGF, BBS1, GNS, ACOX1, CDK2AP2, DRC10,
LAMP2, HBA1, FOSB, HECA, ADAM15, HCFC2, DCAF15, MT2A, RIPK2, ZNF442, PTPN1, SAMD9L, BMAL1, C1orf50, RGS2, INPPL1, CD70, CPD, H3C10, UTS2, H2AC20, PLGRKT, FBXO8, KDM7A, UQCC5,
ASF1B, CLIC6, NNT, FAM86B1, AASS, BMP4, LEF1, DNAL4, AIM2, APEX2, LAP3, ING2, SNORD16, ZCCHC12, ARL4A, INSM2, LOC646626, NRIP3, PIERCE1, ARHGEF40, GCDH, RBM38, H2AJ, LINC01465, PARP10,
CCDC28B, ODF2L, CASP7, LYRM4, EHD1, UBE2L6, AK1, TNFRSF10B, WIPI2, MRPS30, RHBDD3, PLEK, HELQ, IDO1, FOXQ1, UTP14C, DLK2, ARRB1, LYSMD4, PAICS, RPL34, POLR1H, TSPAN31, RHBDD2, H2BC5,
HBE1, BST2, ETNK1, CARD9, H2AC25, CA4, RPL8, KREMEN2, ACOT1, USF1, PHLDA2, USP41P, DENND4A, DTX3L, TNFSF10, ALDH4A1, HES4, S100A13, USP17L30, ZNF274, DUSP28, TESC, MLKL, EDC4, BAIAP2L2,
JAM2, NSUN6, CTNS, EDEM1, CXCL16, CCM2L, FAM111B, ZNF34, FAM120B, SHBG, AKAP8L, LNX2, EXTL2, CYP26A1, INKA2, SLC50A1, CTSA, TNFAIP2, ELL2, GAD1, ATG4A, PPM1K, VXN, ENSA, CBR3,
CHD4, NANS, UBE3B, ZNF763, ADM, TJAP1, CDKN1A, RRP12, ACLY, ACAA1, TRIM69, PJVK, MT1A, MT1X, PITRM1, SIN3A, LINC02860, CXCR4, MCOLN1, ARPC2, CLTA, GATA2, GJB2, RNF103, RELB,
ATP8B2, GPRASP2, ARMC10, CORO1B, FAM174A, SCD5, EIF4EBP3, PET100, MGC72080, VPS39, LYPD1, ALKBH6, SKIDA1, ATP11C, APOM
